Organism: Homo sapiens
Source: Enrichr library Sciplex Drug Perturbation Signatures 2025
Set type: genes differentially expressed after treatment with a drug or compound
Resource: https://jaspar.elixir.no/

Up-regulated or higher (498):
TOM1L2, TRAPPC2L, PIGB, SRRM2, HYOU1, ELP6, DECR1, BCR, ITPA, NAA25, RAD51B, FASTKD1, RAB28, NT5C2, CLPTM1, ASH1L, FBXO9, KIF13A, CCT7, H4C8, GDA, GOLGA2, ZNF644, YTHDF2, FANCA,
KPNA6, STX2, BAG6, PEAK1, POGZ, MAX, KDM2A, SHTN1, FANCI, IGF2BP3, ITGA5, SLC6A4, PKM, VPS54, FBXO42, ZZZ3, EEIG2, GCC2, GPATCH2L, TUT4, GORASP2, CAMKMT, OXNAD1, KMT2A, PPM1G,
ANKIB1, HIVEP1, NCOA2, RTN3, CRPPA, IP6K1, GHITM, EVI5, DTD1, MCM3, KDM4B, SLC25A21, SWI5, COX20, MEIS2, SRP68, RSRP1, TMEM165, ORC4, SET, CHPT1, PARG, LRBA, LMNA, OGA,
NR6A1, RORA, PRRC1, SYMPK, AP3M1, ITPR1, ALDH1A2, PHF12, GMDS, GABRG3, BAZ2B, UBR3, ZNF706, MOB3A, CCSER2, EXOC4, PSMD7, REEP3, ATP11B, CMIP, CALN1, TMED3, P4HB, CPM, FOXP1,
DENND4A, P2RX1, VPS72, HGS, PRELID2, N4BP2L2, SAMD4A, ZFYVE9, MOK, MAVS, RNFT2, WWC2, DDX6, RASA3, ZCCHC7, TPI1, MBD4, GOPC, UBE4B, LASP1, PRR11, CDC42BPA, GIGYF2, PHKA2, SPATS2,
ETV6, CEP57L1, TPD52L1, ZNF292, DCP1A, ACOD1, EXOC6, PHYKPL, LDHA, DARS2, MYO9A, VTI1A, SLC25A33, SUPT16H, OTUD4, R3HDM1, LRCH1, TCEA1, SLC60A2, STRN3, RBM6, STAT5B, GAPVD1, LARP4B, CHST12,
RBBP6, AK3, HSD17B11, SMIM44, ZNF766, STAT3, CLCN6, PLD3, MBD5, CDC45, CELF1, MIGA1, PNN, BMP2K, PI4KA, USP24, TRNAU1AP, RPS12, SMG6, HDLBP, KYAT1, ZDHHC14, ELF2, TOP1, CCT6A,
ATP2B1, HIBCH, TNIP1, CSNK2A2, WDSUB1, FNBP1, ZNF248, REEP5, TRPS1, ANKS1A, ELAPOR2, WNT5B, HBG1, ATAD2, USP22, ORAI2, ASXL2, ADNP, CPSF4, NOL4L, TLK1, FAM216A, HDDC2, ZNF586, SPG11,
PSMA1, SLC2A1, MLLT10, ZNF451, FAM120A, CLINT1, SSBP2, TMC6, ATP6V0B, UBE2I, TAMM41, HNRNPH1, ICAM4, SLC38A2, GSE1, HADHB, PTPRS, SIK3, XRN1, THADA, TNKS, PHF21A, RNF138, SUMF1, AFF1,
LRPPRC, RNF115, RBM19, GANAB, PRDM2, PTDSS1, XPR1, RAB31, PPFIA1, MMS22L, TMEM87B, SPECC1, MTA3, SLC39A11, UBE3D, SEPTIN6, SPRED2, RBBP5, NF1, EHBP1, PHF14, DDX56, SAP130, VKORC1L1, TMEM39A,
GNAQ, VPS26C, GAPDH, TMOD3, CTSD, CNST, RPL8, LCOR, CREB3L1, GSTP1, NCOA6, CCAR1, MAP3K20, PIP4K2A, SMURF2, TAOK3, TRA2A, ZNF124, PPP6R1, SNRPC, UBE2G2, HNRNPK, VPS41, PRKCI, MRPS23,
POFUT4, LOC112694756, TANGO2, ARL5A, TMEM164, PDE11A, AHI1, ADAMTSL4, FTL, CEP104, ABL1, RARS2, NSRP1, SLMAP, MED13L, ATG7, THOC2, DIPK2A, HEPH, UBR4, CDK6, SPAG9, CSNK1D, DHX32, FUBP1,
FLYWCH1, KLHL5, PTK2, CPEB3, DHCR7, DGCR2, PKP4, DENND5A, SAE1, P4HA1, HIPK3, RPLP2, TET3, RAP1B, ARL13B, FAM13B, CYTH3, MOB1B, NDUFB2, DOCK2, ZNF101, ANP32A, PNISR, ARID4B, TTL,
SLC1A5, SGMS1, AGO3, ADAM10, TNIK, NARS2, ADGRB3, HS2ST1, RUBCN, SKA2, EPS15, SSBP4, SETD2, ZNF654, NFE2L1, SREBF2, SMYD2, ABHD18, MTRFR, PDE8A, PPP2CB, KRT8, NFATC2, MITF, ZMYM4,
PTPN12, RNF24, ZFAND3, GPX4, SARS2, RAD18, UBE2L3, BRD10, MON2, CBL, RPL7, PRDX5, USP32, DDB1, TMEM131L, DOCK8, HAUS2, ATOSA, HDAC1, OLA1, SFMBT2, STAM, VCL, KIAA0232, VWA8,
HSPG2, CALU, EIF2S1, GALNT5, SLA2, ADGRE5, SNCG, PRKCA, CHSY1, GALNT2, CUL4B, ITSN2, TOPBP1, ARPC5L, AGO4, NSMCE2, RANBP2, ATP2C1, TBL1X, FAM222B, RPL14, TNKS2, RREB1, CD164, EIF5B,
CCDC12, ZNF789, MZT2B, CLIP2, NUCB1, PTP4A2, SLC20A2, ZC3HAV1, VPS13B, USO1, ERCC6L2, NUP214, TICAM1, CEP350, SND1, GTF3C1, RPS9, GDI2, METTL5, PHKB, KMT2C, DTNBP1, SCAF8, SMAD2, PANK2,
RDX, CYB5B, MARCHF8, TANK, APPBP2, ADCY7, USP47, UBE2K, SYNGAP1, GSR, TM9SF3, LRIG2, RASSF3, CHAF1A, CLCN3, XPOT, CDK19, ALKBH5, STRN4, ZFPM2, RALA, FARS2, ZNF846, ZNF367, IREB2,
ARFGAP3, CMBL, NCOR2, SCYL1, FAM3A, FAR1, FRYL, EIF4G3, METAP1D, SELENOF, DDHD1, SNX6, TMEM131, RPS6KC1, TMEM120B, TNRC6B, DOCK9, AKAP8L, DCAF6, MBNL1, METTL2A, NRIP1, KMT2D, CLSPN, ZBTB35,
EPB41, ARID3A, JUP, UBE2N, TMEM63A, NPHP3, RPS3, ZFYVE28, CALR, NDUFS5, APLP2, TMEM267, ERBIN, RPS4X, DYNC2I1, SMARCA5, AK1, FBXL20, TRAK1, CHTF8, TTC28, RCSD1, DDHD2

Down-regulated or lower (500):
KDM4C FLNA WRN PPP1R21 DCHS2 ILF3 RCC1 AHNAK PPP6R2 CKAP5 MZT2A MCM4 NUP160 SFPQ VPS13D PTPRB BRCA1 AAK1 INTS10 EXO1 SH2B3 SLC7A11 CLASP1 PICALM CEMIP2
DHX15 DDX17 UBR1 RAB10 CCDC91 CHD7 SCARB1 REPS1 METTL16 SCFD2 NUP210 ACTR3B MVD PRMT3 STEAP1B SOS1 ENOSF1 BCOR USP33 RPSA E2F3 NPM1 MACF1 OSBP PAN3
PRRC2C TAF1D TPT1 YWHAG DEAF1 PTBP3 ZRANB3 MAP2K2 CBFA2T3 PPP2R5A TIMP1 GPBP1 MBNL2 POMP ITCH XBP1 NUP58 LARP7 MTMR12 BPTF CABIN1 TAF15 ECD FHIT RHOBTB3
RNF149 HPRT1 MCPH1 TASOR2 PTGES2 QPCTL IGF1 DMWD TMOD1 SLF2 SETD5 AHCYL1 GNGT1 SEC24B ACBD6 ADARB1 NFE2L2 RBM14-RBM4 IMMP2L MPHOSPH6 MINDY2 ENPP3 SLCO2B1 ARPC5 KIF2C
ANTXR2 TRPC4AP ATAD2B HNRNPD KHDRBS1 SKP1 ZFP36L2 ECI1 PCM1 PRKAR1B RFX3 HNRNPR TNPO3 RPS18 GBE1 CDCA2 TOP2A IPO7 HSCB PSME4 CREM KIFC3 CHML HSP90B1 RRM1
EPRS1 ARV1 ARL8B RBBP8 HMGB1 HYCC2 MYO19 TMEM209 IPO5 RPL30 SZRD1 RHOT1 TGFBR1 CHD1 FTH1 GPC5 MORF4L1 GPHN MED24 MAP4K4 HBA1 TANC2 MARK3 ADD1 ANKS3
SEMA3C H2AC6 FTO RNF168 CDKAL1 SCAI RERE LSM14A STXBP5 H3-3B FBXW11 NACA SLTM AIG1 IGBP1 RPL35 ATP6V0A1 SLC6A8 RAB7A NUP43 CDC73 MRPL13 UBE2D3 PTMA SRBD1
PABPC1 PIBF1 SLC25A15 EIF2S3 ATP5F1A DAPK1 ASPM CTDSPL MAZ DHCR24 XRCC4 SACM1L USP14 PGRMC2 ETNK1 DDX10 NUSAP1 PDZD8 RPS21 EMC3 SNX29 RAP1GDS1 SLC25A37 BMAL2 UBE3C
DNAJC10 DSG2 GOLGA4 ENO1 DHX9 GYPC G3BP1 JMJD1C HSPA5 USP49 SMC5 AVL9 IQGAP1 MAST4 TXNIP TALDO1 MRE11 ASAP1 PTH2R CCDC88A LRP12 WASF2 JARID2 NSD2 FAM13A
PDCD11 WIPF2 FNDC3B ACTR3 CR1L ACACA ABHD3 TRIM44 AGPAT4 RPL37A F2RL3 PPP1R12B AMBRA1 N4BP1 FANCD2 TIAM2 GALK2 RPS16 CERS6 CWC27 PRKDC VPS13C STAU2 STARD4 BMPR1A
KMT5B TRAM1 PFN1 ZNF518A ADAMTS3 BTRC PSMB1 RHOC ZCCHC10 TCP1 XPO6 SPTLC2 LARP1B PPP2R5E FBH1 USP6NL CNPY2 CHD9 TUBB SUPT3H TNFRSF10A DMTF1 MTHFD1L SUCO PPP1CB
RANBP10 CENPK MBOAT2 EIF4G1 TMEM87A ROCK2 RPLP0 NDFIP1 GPATCH8 VWDE ADAMTS14 PRRC2B PREPL CD2AP UBR5 LDLR FANCB ELOF1 USP21 FAM168B CPED1 DNMT1 HM13 ARL15 PDS5A
CTDSPL2 TCF12 PPP2R5C KCMF1 INTS9 EIF4G2 CRADD NMU RPS6KA5 HBZ LONP1 RBM3 INTS4 CNKSR3 CAPNS1 DEPDC1B INTS8 DMXL1 MAPRE2 YES1 EPB41L5 WWOX DENND1A SERBP1 ZBTB44
KATNBL1 EIF1 H3C4 VOPP1 PSMD12 ST3GAL3 EPG5 TSC22D2 CSPP1 PHF20 PPTC7 SNX9 HLCS MAP4 DCAKD RBBP4 METTL2B SENP6 PARD6B PACSIN2 MELK DYM SLC8B1 UBN2 WAC
STON2 EIF3A GATAD2A RALY CENPF GGA3 XYLB FBXO17 SLC25A2 RSL1D1 KDM5B DLGAP3 PTCD3 ABCC4 KRIT1 OCIAD1 SNRNP70 COXFA4 ELOVL6 ZNF148 KHSRP BACH2 PDXDC1 SSBP3 RBM15
TBC1D7 SDHC DCTN4 GMPR DDX50 REV1 PIK3CB KTN1 NCOR1 TUBB6 PPM1H ARHGAP18 TENM1 PITRM1 KIF20B FYCO1 MARCHF7 ZNF106 RNASE12 PRKCB RYBP STAG2 ELOVL5 GGT7 ST6GAL1
URB1 RAB3GAP1 R3HDM2 TRIM37 VEPH1 NDRG1 FNDC3A FER KIF14 YIF1B ATP11C RFWD3 HSPA9 ALG8 COG5 ZNF804A DDX42 SP3 CTR9 NFAT5 TUBA1B PSEN1 CCNY RPS17 TLK2
DIAPH3 TUSC3 HMGA1 RTN4 SLC30A5 GPBP1L1 SENP5 TAF4B ZC3H7B FANCL TRIM27 AOPEP KDM1A LAPTM4B COPB1 BCLAF1 TNPO2 BAZ1B SCN9A NR3C1 CD46 RRP12 INSIG1 FANCC PRPF38B
MKI67 ANKRD11 SYNJ1 BTNL9 STIM1 CDYL ZNF83 ZMYM2 NIBAN1 LARS2 FDFT1 SYNCRIP SMYD3 MDN1 SACK1A AGO1 PTGFRN MBTPS1 CNOT2 AHCTF1 PSMF1 TAPBP MACO1 PARD3B SLC38A1
DIP2B ITFG2 GABPB1 MEF2C MIB1 CNTNAP2 SLC12A6 CWF19L2 TSLIG1 ZNF496 HNRNPC HSP90AB1 CCT3 STRN ZEB1 TENT4A XPO5 FNBP4 ADGRV1 PCDH9 SMCHD1 RAB11FIP1 SQLE ARHGAP21 EP300

Gene set: K562 ZM 447439 100NM 24H
